Simvastatin
Homo sapiens, Harmonizome dataset DeepCoverMOA Drug Mechanisms of Action

A fatty acid ester comprising a dihydroxyheptanoic acid unit condensed into a lactone; a partially reduced naphthalene structure; and a 2,2-dimethylbutyric acyl substituent at C17. It is used as a cholesterol-lowering and anti-cardiovascular disease drug. (Chemical Entities of Biological Interest Ontology, CHEBI_9150)

Link: https://pubchem.ncbi.nlm.nih.gov/compound/54454
Set type: drug perturbation
Association: gene-small molecule associations by differential expression of gene following small molecule perturbation
Measurement: protein expression by mass spectrometry

High expression (99):
HMGCR, CCDC73, ESPN, PCSK9, PBX3, TNFRSF10D, RHOB, JUN, IGFBP6, KLF2, HMGCS1, SQLE, ELF3, TNFSF9, CCDC28A, LDLR, CLIC3, HMCN1, SCD, KLK7, FDFT1, TMEM59, FGFBP1, RHOA, ITM2B,
MSMO1, LAPTM4A, AZGP1, AREG, TCEA2, TNFRSF1A, SPINT2, MFGE8, LPIN1, APLP2, APP, NR1D2, TMEM248, HAS3, TIMP2, IDI1, VGF, EREG, LRP10, ITM2C, KIAA1217, AHNAK2, SEMA4B, APOB, HSH2D,
SLC44A2, KLK6, GINM1, CST3, S100A14, L1CAM, NDFIP1, LOXL2, MVK, RBL2, STMN3, RHOC, HMOX1, CCN3, PTPRF, AMOT, PTPRD, CDA, SYTL2, ABHD2, ABHD3, CPE, COL6A1, GATA2, PTPRS,
RESF1, B4GALT5, LSS, LAMC2, DSC2, ZC3HAV1, REEP1, PSAP, ZNF385A, EMP3, PFKFB1, NDFIP2, AMOTL1, PCDH1, SLC43A2, APOE, IFNGR1, CDKN1A, HGFAC, DHCR7, IL10RB, RNF145, SREBF2, NDRG1

Low expression (98):
CDC25A RAB20 CDC42SE2 SYTL3 DKK1 MAP3K2 COL1A1 WWC2 ZNF226 RHOBTB3 DEPDC1B RHOF RAB12 CCN1 FMNL3 FBXO34 AJUBA TTYH2 DTL RAB29 TPM2 MUTYH RGN PCLAF NTHL1
KIF2C KIF18A CDKN3 CDC20 CCNB1 F3 FBXO46 CDC7 BUB1 CTNNAL1 DDX11 PTTG1 PLK1 TOP2A VSIR ANKRD20A4P LRR1 DEPDC1 BCL2L12 RBBP8 COQ4 PLD6 GNAI3 TNS2 AMOTL2
ZGRF1 CARD10 AURKA SUV39H1 MCPH1 SLF1 DONSON ARID5B PMS2 CDCA2 GMNN CDC42EP1 CLSPN TFAP4 BLM RAD54L CCNB2 RRM2 RAB8A SKP2 FBXO5 MCM10 TK1 WWC1 ARHGAP19
RHOQ EXO1 BUB1B SESN2 E2F7 CDC6 DEPDC7 TPX2 DDX12P CCNA2 RAB26 SPICE1 SYDE1 KIF18B MPRIP CDCA5 OBI1 MIS18BP1 ESCO2 LAGE3 CRIM1 PRELID3B EPHA2
